Organism: Homo sapiens
Source: Harmonizome dataset NIBR DRUG-seq U2OS MoA Box Gene Expression Profiles
Set type: drug perturbation
Association: gene-drug perturbation associations by differential expression of gene following drug perturbation
Measurement: gene expression by RNA-seq

Increased expression (270):
MYCT1 KRTAP2-3 CDPF1 HSPA1A UPP1 ITM2C HMOX1 GDF15 BRD9 ZNF593 FDFT1 SH2D5 DCDC2C SNU13 PPP1R15A DCBLD2 CSNK1E BCL2L1 FTH1 IMP4 SPHK1 CCND2 NOP10 TUSC2 ATP6V0B
SSR3 G0S2 SQSTM1 FOXD1 PDLIM4 SLC3A2 RPLP2 FOSL1 ATF4 OSER1 DNPEP PFDN2 MMP3 S100A6 UQCRFS1 SLC25A39 HHATL INSL4 ZMAT3 MTCH1 DDX41 TOMM5 MRPS17 RPL36AL YBX1
MYC PPIF AREG CD59 CHURC1-FNTB TMEM147 OCIAD2 LTBR TRAF1 EIF2B2 B4GALT2 TMBIM6 RANBP1 DUS1L ST6GALNAC4 ARL9 PRR7 TMEM225B LETM2 CHCHD1 MSMO1 RNF7 GNPDA1 SMAGP FRMD6
YKT6 NSDHL IER3IP1 CD44 HMGCS1 SPNS1 COMMD5 NCBP2AS2 HSPA1B PHC2 PLEKHB2 REEP5 ATP6V0E1 GSTO1 ESRRA RGMB PHLDA2 ZFP36L1 TMA7 AEN MAP1LC3B HDAC9 RND3 PPY RAB5IF
PPP1R14B RTN4 ZNF530 KLHL21 TIMP1 ANTXR2 AUP1 YBX3 EXOSC4 GUCA1B PRRG1 MAFF CTTN UBL4A KRT34 SLC25A19 TMEM158 TMEM154 PCYT2 MDH2 SCD C1orf50 PEA15 EEF1B2 RNF114
DPH2 TPD52L2 NDUFS4 SAP30BP ATP6V0D1 C1orf116 FAM185A S100A10 PTPRK MRPL36 NOP16 IER2 ITPRIP SMIM13 GUK1 DHCR7 CPEB2 RHBDF2 CD274 YRDC MAP2K3 CD63 MC5R METTL23 RPSA
RNF145 RPS2 SDC4 CUTA TIMM9 FZD8 SAMD4A CYSTM1 ANKRD11 ERCC1 TOMM20 PTRH1 CD46 FDPS LMBR1 TRIB3 ATOX1 FAU SCAF1 DUSP3 C8orf33 C12orf42 PSMG3 RORA CLMB
RHBDD2 TNFAIP3 SOAT2 TMEM208 PELO SLC39A13 HSPA6 MRPS2 EEF2KMT POLR1D LAMB3 ZFAND3 MRPS23 FRG2C TMEM187 PANX1 SLC35C1 KCNMA1 SYPL1 SEMA7A LPCAT1 SDHAF1 HNRNPF KRTAP19-5 PMAIP1
SH3BGRL3 CFAP58 PRR9 LHX5 INSIG1 FAHD1 RPS6KB2 ELOVL1 IL1A MICA DGKI JSRP1 MRPL15 GIT1 APRT CORO1C MVD DUSP7 ZBTB25 NAT9 TMBIM1 KLF6 MCL1 RPL38 RPL22
AGO2 ZDHHC5 TOX4 ORAI1 LEPROTL1 TMEM33 NAA50 PSMD12 COBLL1 MRPS15 NDUFAB1 PRELID1 SERF2 HMOX2 AIMP2 FTCD PUSL1 INPP1 YWHAB KCNG1 PTRH2 SELENOS GNG11 LSM10 CLDN1
TMEM97 PLEC RAB11A HARBI1 RAPGEF1 TNFAIP1 ACTA2 SLC31A2 FASN CSF2 CAPN15 RNF185 XDH RIPK2 TXNL4A SLFN5 VMA21 RAB32 RRAGD SNX8

Decreased expression (466):
DHRS2, TPM1, STMN1, RRM2, HNRNPD, CLPTM1L, MAGED1, ACTG1, SERPINH1, APOBEC3B, UBB, PMF1-BGLAP, PDXK, HSPB1, CENPM, MYL6, GADD45B, MCM7, UBE2C, TUBB4B, HDAC5, TUBB, MARCKSL1, CCT7, PDZD2,
MFAP2, PTRHD1, UQCC2, HNRNPA1, C12orf57, RPS3, TK1, JPT1, CPA4, PAFAH1B3, PPP1CA, PSMC3, TMSB4X, TPI1, PPIE, TOP2A, EDN2, LOXL4, SMARCB1, PCLAF, HNRNPA2B1, TAX1BP3, PIF1, HAX1, MCM3,
C8orf82, IMPDH2, CARHSP1, CALM2, PSRC1, NNMT, TROAP, CKB, HSP90AB1, COL1A1, RNF5, POTEF, CXCL14, RBM3, PSMB5, TUBA1B, HBP1, MRPL30, HDLBP, KRT17, ANXA8L1, ANP32B, CITED2, SNRPA, PTMA,
RNF103-CHMP3, CDC20, RPS27L, CLU, SDR39U1, FUS, PHF19, EEF1A1, TBCB, GPX1, CHD4, APEX1, BAG6, TRIM28, RAB15, KRT80, SERPINB6, MXD3, WNT6, MAGED2, TNNT2, MCRS1, SUN3, PLK1, FZD2,
RAB43, CENPF, SSNA1, C1orf198, SPTAN1, HDGF, CCNI, CRYAB, MDK, SEPTIN6, DTYMK, LMNA, MAB21L4, HEXIM1, NFKBIA, RPL18, ID3, LAMA5, PTGES2, KRT75, ESYT1, CRIP2, KRT81, NAA38, TAF6,
CALR, GSTM4, SNRPB, PRDX1, AP1M2, LMCD1, MEA1, MYH9, MYEOV, VPS72, GSDMD, LAS1L, AURKB, ARHGEF40, TMED1, ESPL1, DMAC2, LONP1, RPS14, USP5, HNRNPDL, BABAM1, HNRNPAB, ARL2, ANAPC11,
MAP1B, ADI1, SLC38A2, DDAH2, ARF5, HSD17B10, EEF1D, ENO1, RPS28, VCP, PLAC8, POLA2, RNASEH1, KIF20A, GSN, MXRA8, MEPCE, URGCP-MRPS24, PDLIM1, ITGAE, LAGE3, BMP4, NEDD9, DPP3, CSE1L,
PHGDH, KIF2C, TMEM160, DNLZ, ZNF260, SARS2, SERPINE1, TEF, RPL11, SLC12A7, CDCA3, EIF2S3, COX14, TNNT1, ECHS1, PTOV1, SF3B3, COX8A, MVB12A, BNIP3L, ASXL1, CDC45, TNFSF9, KPNB1, CNPY3,
NONO, LSM7, CCDC167, MAGED4B, SYNPO, PSMD8, CSDC2, WNT11, TNNI3, CLDN4, KRT8, COMMD4, RIPOR2, CREB3L1, CBX2, TNS3, COA3, PTP4A3, C1orf53, CAMK1, RING1, AP2M1, PFKP, FSTL1, LIMS2,
POLE, KTN1, MTA3, HJURP, PRC1, TFDP1, CCDC80, RPS9, CXXC5, PCBP2, RCOR3, UQCRC1, ALKBH7, PNPLA2, GSTZ1, OS9, MSRB1, PDK2, ACKR3, NUP188, BIN1, ZSCAN2, ARHGEF39, SF3B5, UBALD2,
RHOC, RBMX, NDUFS2, TMEM141, CS, DNMT1, KPTN, RPS5, BRD8, PINK1, ANAPC16, HAUS4, UBA1, SMAD6, EEF1A2, DNAJC9, TUBB2B, WBP1, MCM6, SNRNP200, SMC4, RBP1, POGZ, ZNF467, WDR18,
NCAM1, AKR7A2, NES, PKIG, CPNE1, NELFCD, PMM1, LMNB1, PQBP1, RPS16, SKA2, RAB26, VIM, SNRPN, CLIC3, RPS4X, ROGDI, CD70, AP2S1, DYRK4, GINS2, CCNB2, CSDE1, CALM1, RNPEP,
CRABP2, NUCKS1, MKI67, PHC1, IMPA2, TPGS1, CHD1L, JUP, RABGGTA, HAUS8, FOLR2, CLIP3, DAB2, ACADVL, DNAJC5, C1QTNF12, ANAPC5, NDUFB10, TIMM17B, RABAC1, SDK1, CDKN3, LACTB, FES, TPX2,
STARD8, COL16A1, KIF4A, SUN2, FKBP4, ZFHX4, PPP1R11, TWF2, FSCN1, MINDY4, PFN2, SPC25, SRSF2, TUBA3C, PAF1, ANP32A, BIRC5, ARL6IP1, ADGRG1, MTHFD1, SLC22A17, FOXS1, PLCXD1, RTF2, CNPY4,
DNAJB2, ERGIC3, PPP1CC, MLF2, MAF1, GFM2, DDIT4, WFS1, PTBP1, TYMS, PIMREG, GLYCTK, PPM1G, SLTM, RPL10A, CAPNS1, LRPAP1, VDAC3, CYB5A, TGFB2, CAVIN1, ENTPD4, INTS4, MIEN1, HSPBP1,
EPHB3, LRIG1, ABCB8, NCAPD2, NPLOC4, UBE2I, RPL8, RPL15, VASN, PPME1, ZNF738, MRPL40, PIAS3, NOTCH3, ILF2, KIF11, TGM1, CKAP5, HLA-C, DYSF, UNC45A, CTDSPL, THY1, PRPF8, SSC4D,
COX5B, DDTL, LMAN2, KAT5, RAB34, SLX1B, DDX46, CDC25C, KRT10, RNF187, LRRC37B, ALDH7A1, AURKA, CUL4B, TRPM2, KEAP1, PIKFYVE, THRA, DCTN3, DEPDC1, ABLIM1, BCL2L12, APLP1, MYO18B, DCP2,
FANCD2, ZNF608, KREMEN2, TMEM53, KLC4, NT5C3B, TMEM255A, PABPC1L, NAXE, STAT2, INPP5J, GNAI2, SFTPA2, ANXA2, SNX17, SIVA1, EIF3I, IP6K2, EDARADD, CKAP4, TAGLN2, CAV1, SOX4, TRIP10, UNC13D,
NRDC, RGS12, DLGAP5, SET, HMGB2, CBX1, WDR76, MED12, STIL, FDXR, ZNF511, RHOBTB3, ZXDB, SCRN2, SCX, RAB7B

Set: CC-09-YG11_10uM
Dose=10uM, BPKDi, Protein Kinase D (PKD) Inhibitors targeting PRKD1, PRKD3, PRKD2 (Novartis, 46901383)
Link: https://pubchem.ncbi.nlm.nih.gov/compound/46901383
